CPC005 A375 24H-l-741,742 hydrochloride-10.0
Homo sapiens, Enrichr library LINCS L1000 Chem Pert

Set type: genes differentially expressed after treatment with a drug or compound
Resource: https://clue.io/

Up-regulated or higher (66):
- IDH1 (isocitrate dehydrogenase (NADP(+)) 1)
- LRBA (LPS responsive beige-like anchor protein)
- MPP3 (MAGUK p55 scaffold protein 3)
- PRPF18 (pre-mRNA processing factor 18)
- STX16 (syntaxin 16)
- NOTCH1 (notch receptor 1)
- APOD (apolipoprotein D)
- MAN2B1 (mannosidase alpha class 2B member 1)
- CDK1 (cyclin dependent kinase 1)
- INF2 (inverted formin 2)
- CBFA2T2 (CBFA2/RUNX1 partner transcriptional co-repressor 2)
- ELK4 (ETS transcription factor ELK4)
- TANC2 (tetratricopeptide repeat, ankyrin repeat and coiled-coil containing 2)
- COPS8 (COP9 signalosome subunit 8)
- CEP68 (centrosomal protein 68)
- MAOB (monoamine oxidase B)
- ASGR2 (asialoglycoprotein receptor 2)
- ENSA (endosulfine alpha)
- COPS7B (COP9 signalosome subunit 7B)
- DIPK2B (divergent protein kinase domain 2B)
- MIA2 (MIA SH3 domain ER export factor 2)
- ABCA1 (ATP binding cassette subfamily A member 1)
- ZNF10 (zinc finger protein 10)
- KDM3A (lysine demethylase 3A)
- IQSEC3 (IQ motif and Sec7 domain ArfGEF 3)
- IFT122 (intraflagellar transport 122)
- ERAP1 (endoplasmic reticulum aminopeptidase 1)
- DSG2 (desmoglein 2)
- NAXD (NAD(P)HX dehydratase)
- HUS1 (HUS1 checkpoint clamp component)
- KLHL9 (kelch like family member 9)
- GOSR1 (golgi SNAP receptor complex member 1)
- IFRD1 (interferon related developmental regulator 1)
- PATJ (PATJ crumbs cell polarity complex component)
- CYP2E1 (cytochrome P450 family 2 subfamily E member 1)
- DYNC1LI2 (dynein cytoplasmic 1 light intermediate chain 2)
- RAB5A (RAB5A, member RAS oncogene family)
- BRCA2 (BRCA2 DNA repair associated)
- PARM1 (prostate androgen-regulated mucin-like protein 1)
- TAPBPL (TAP binding protein like)
- PTMA (prothymosin alpha)
- PPP2R5A (protein phosphatase 2 regulatory subunit B'alpha)
- DCPH1 (damage control phosphatase 1)
- KDM4A (lysine demethylase 4A)
- LIMCH1 (LIM and calponin homology domains 1)
- DEFB1 (defensin beta 1)
- HAX1 (HCLS1 associated protein X-1)
- MYO1F (myosin IF)
- AASS (aminoadipate-semialdehyde synthase)
- PPP3R1 (protein phosphatase 3 regulatory subunit B, alpha)
- ITGA8 (integrin subunit alpha 8)
- ALMS1 (ALMS1 centrosome and basal body associated protein)
- COCH (cochlin)
- APOC4 (apolipoprotein C4)
- ITGA2 (integrin subunit alpha 2)
- CTAG2 (cancer/testis antigen 2)
- KARS1 (lysyl-tRNA synthetase 1)
- IFNA14 (interferon alpha 14)
- DSP (desmoplakin)
- POU3F2 (POU class 3 homeobox 2)
- CDC40 (cell division cycle 40)
- ANGPT2 (angiopoietin 2)
- KRT31 (keratin 31)
- NR0B2 (nuclear receptor subfamily 0 group B member 2)
- CLU (clusterin)
- CD163 (CD163 molecule)

Down-regulated or lower (59):
- ABCF3 (ATP binding cassette subfamily F member 3)
- ABCG1 (ATP binding cassette subfamily G member 1)
- ABHD5 (abhydrolase domain containing 5, lysophosphatidic acid acyltransferase)
- ANO10 (anoctamin 10)
- BIRC3 (baculoviral IAP repeat containing 3)
- BLK (BLK proto-oncogene, Src family tyrosine kinase)
- BPESC1 (blepharophimosis, epicanthus inversus and ptosis candidate 1)
- CDK5RAP3 (CDK5 regulatory subunit associated protein 3)
- CEP135 (centrosomal protein 135)
- CFLAR (CASP8 and FADD like apoptosis regulator)
- CIB2 (calcium and integrin binding family member 2)
- CLN8 (CLN8 transmembrane ER and ERGIC protein)
- COL8A1 (collagen type VIII alpha 1 chain)
- CREM (cAMP responsive element modulator)
- DDX49 (DEAD-box helicase 49)
- DHRS2 (dehydrogenase/reductase 2)
- DMWD (DM1 locus, WD repeat containing)
- DPY19L2P2 (DPY19L2 pseudogene 2)
- DPYD (dihydropyrimidine dehydrogenase)
- DSCR4 (Down syndrome critical region 4)
- DUSP26 (dual specificity phosphatase 26)
- DYNLL1 (dynein light chain LC8-type 1)
- ERBIN (erbb2 interacting protein)
- ESS2 (ess-2 spliceosome associated protein)
- FAM234B (family with sequence similarity 234 member B)
- FSTL3 (follistatin like 3)
- GATA3 (GATA binding protein 3)
- HHEX (hematopoietically expressed homeobox)
- HSBP1 (heat shock factor binding protein 1)
- IGFBP1 (insulin like growth factor binding protein 1)
- IGFBP2 (insulin like growth factor binding protein 2)
- IKBKB (inhibitor of nuclear factor kappa B kinase subunit beta)
- KYAT3 (kynurenine aminotransferase 3)
- MAST2 (microtubule associated serine/threonine kinase 2)
- MTMR1 (myotubularin related protein 1)
- MYCBP (MYC binding protein)
- NIPSNAP1 (nipsnap homolog 1)
- NOSIP (nitric oxide synthase interacting protein)
- OPLAH (5-oxoprolinase, ATP-hydrolysing)
- PRB1 (proline rich protein BstNI subfamily 1)
- PSMC6 (proteasome 26S subunit, ATPase 6)
- PTGS1 (prostaglandin-endoperoxide synthase 1)
- PTPRF (protein tyrosine phosphatase receptor type F)
- PVRIG (PVR related immunoglobulin domain containing)
- RFC2 (replication factor C subunit 2)
- RFC5 (replication factor C subunit 5)
- RPP38 (ribonuclease P/MRP subunit p38)
- SIRT5 (sirtuin 5)
- SLC22A1 (solute carrier family 22 member 1)
- TACC2 (transforming acidic coiled-coil containing protein 2)
- TMEM109 (transmembrane protein 109)
- TOP2A (DNA topoisomerase II alpha)
- ZBTB35 (zinc finger and BTB domain containing 35)
- ZNF783 (zinc finger protein 783)
- ZNF79 (zinc finger protein 79)
- ZNHIT2 (zinc finger HIT-type containing 2)
- ZNHIT6 (zinc finger HIT-type containing 6)
- ZSCAN12 (zinc finger and SCAN domain containing 12)
- ZYX (zyxin)
